# Mebendazole_NCI-H596

Organism: Homo sapiens
Source: Harmonizome dataset Tahoe Therapeutics Tahoe 100M Perturbation Atlas
Set type: drug perturbation
Association: gene-drug perturbation associations by differential expression of gene following drug perturbation
Measurement: gene expression by RNA-seq

Mebendazole perturbation in NCI-H596 cell line (Tahoe Therapeutics)

Increased expression (96):
- GAPDH (glyceraldehyde-3-phosphate dehydrogenase)
- AKAP12 (A-kinase anchoring protein 12)
- ACTG1 (actin gamma 1)
- FTH1 (ferritin heavy chain 1)
- EEF2 (eukaryotic translation elongation factor 2)
- HSP90AA1 (heat shock protein 90 alpha family class A member 1)
- EFNA5 (ephrin A5)
- MT2A (metallothionein 2A)
- GPC6 (glypican 6)
- FN1 (fibronectin 1)
- PPP3CA (protein phosphatase 3 catalytic subunit alpha)
- PDE4D (phosphodiesterase 4D)
- TMSB10 (thymosin beta 10)
- FTL (ferritin light chain)
- IGFBP3 (insulin like growth factor binding protein 3)
- SPTBN1 (spectrin beta, non-erythrocytic 1)
- LIMCH1 (LIM and calponin homology domains 1)
- TRIO (trio Rho guanine nucleotide exchange factor)
- PTPRJ (protein tyrosine phosphatase receptor type J)
- DOCK4 (dedicator of cytokinesis 4)
- HLA-B (major histocompatibility complex, class I, B)
- CALD1 (caldesmon 1)
- RPL35A (ribosomal protein L35a)
- LUC7L3 (LUC7 like 3 pre-mRNA splicing factor)
- RPS3 (ribosomal protein S3)
- ANKRD11 (ankyrin repeat domain 11)
- LOC112694756 (uncharaterized LOC112694756)
- PPFIBP1 (PPFIB scaffold protein 1)
- DNAJC5 (DnaJ heat shock protein family (Hsp40) member C5)
- RPL23 (ribosomal protein L23)
- DYNC1H1 (dynein cytoplasmic 1 heavy chain 1)
- PABPC1 (poly(A) binding protein cytoplasmic 1)
- RPS6 (ribosomal protein S6)
- RPS8 (ribosomal protein S8)
- DNER (delta/notch like EGF repeat containing)
- MED13L (mediator complex subunit 13L)
- P4HA1 (prolyl 4-hydroxylase subunit alpha 1)
- HOOK2 (hook microtubule tethering protein 2)
- RPLP1 (ribosomal protein lateral stalk subunit P1)
- PLOD2 (procollagen-lysine,2-oxoglutarate 5-dioxygenase 2)
- VCL (vinculin)
- CDH11 (cadherin 11)
- NALF1 (NALCN channel auxiliary factor 1)
- HSPD1 (heat shock protein family D (Hsp60) member 1)
- WSB1 (WD repeat and SOCS box containing 1)
- RTN4 (reticulon 4)
- OGA (O-GlcNAcase)
- RPS19 (ribosomal protein S19)
- ANXA5 (annexin A5)
- GOLGA4 (golgin A4)
- DST (dystonin)
- KMT2E (lysine methyltransferase 2E (inactive))
- S100A10 (S100 calcium binding protein A10)
- ZFAND3 (zinc finger AN1-type containing 3)
- INHBA (inhibin subunit beta A)
- UBR5 (ubiquitin protein ligase E3 component n-recognin 5)
- ELL2 (elongation factor for RNA polymerase II 2)
- EIF1 (eukaryotic translation initiation factor 1)
- POTEF (POTE ankyrin domain family member F)
- CD109 (CD109 molecule)
- MYOF (myoferlin)
- NFAT5 (nuclear factor of activated T cells 5)
- LDHA (lactate dehydrogenase A)
- PRRC2C (proline rich coiled-coil 2C)
- SETD5 (SET domain containing 5)
- MMP1 (matrix metallopeptidase 1)
- VIM (vimentin)
- RPLP2 (ribosomal protein lateral stalk subunit P2)
- RPS25 (ribosomal protein S25)
- SERPINE1 (serpin family E member 1)
- MYO10 (myosin X)
- TFPI2 (tissue factor pathway inhibitor 2)
- SERPINE2 (serpin family E member 2)
- RPL19 (ribosomal protein L19)
- ZNF292 (zinc finger protein 292)
- SPAG9 (sperm associated antigen 9)
- ADARB2 (adenosine deaminase RNA specific B2 (inactive))
- RAB2A (RAB2A, member RAS oncogene family)
- CTNNB1 (catenin beta 1)
- ANXA2 (annexin A2)
- RPL12 (ribosomal protein L12)
- NBAS (NBAS subunit of NRZ tethering complex)
- HSP90AB1 (heat shock protein 90 alpha family class B member 1)
- CANX (calnexin)
- HELZ (helicase with zinc finger)
- EZR (ezrin)
- RPL37A (ribosomal protein L37a)
- ENO1 (enolase 1)
- HNRNPU (heterogeneous nuclear ribonucleoprotein U)
- FMNL2 (formin like 2)
- ERGIC1 (endoplasmic reticulum-golgi intermediate compartment 1)
- CTNNA1 (catenin alpha 1)
- B2M (beta-2-microglobulin)
- TMSB4X (thymosin beta 4 X-linked)
- PTMA (prothymosin alpha)
- TPT1 (tumor protein, translationally-controlled 1)

Decreased expression (100):
LAMA4, NKD1, CD55, HSP90B1, HSPA5, PHLDA1, SLTM, ARID2, AGAP1, CLTC, FNIP1, GOLGB1, JMJD1C, PIBF1, IGF2, CALU, SMC5, PITPNC1, JARID2, HNRNPC, DCBLD2, P4HB, NAV2, PDLIM5, LMAN1,
MDGA2, KDM6A, PSD3, HMGA2, AFF4, FAM13A, IGF2BP2, IMMP2L, STC1, GBE1, CD44, TM4SF1, ERO1A, DSCAM, AKAP13, MAGI2, MAP4K4, FNDC3B, ITGB1, RNF213, GARS1, RAB7A, RPL34, ATXN1, RSF1,
MYO1E, MMAB, PDE8A, RORA, SEC31A, NDRG1, SBF2, ARIH1, CDH13, PTK2, PRKCA, RABGEF1, RPS12, ARID4B, RB1CC1, ASH1L, NAMPT, RPL15, N4BP2L2, KMT2C, COL5A1, ZBTB20, NIPBL, RBPJ, ANKRD12,
PDE10A, SEPTIN9, HUWE1, TOP1, RBM39, BPTF, LAMB3, GFPT1, HNRNPA2B1, EXT1, FLNB, MCL1, ZSWIM6, RUNX1, MYCBP2, FNDC3A, CXCL8, PKM, YWHAZ, KCNMA1, NF1, MACF1, KTN1, PARD3, CARD16
